# Cobalt dichloride hexahydrate 24643 rat GSE51207 sample 3116

Organism: Rattus norvegicus
Source: Enrichr library Drug Perturbations from GEO
Set type: genes differentially expressed after treatment with a drug or compound
Resource: http://www.ncbi.nlm.nih.gov/geo/

Up-regulated or higher (283):
Hspb8, LOC100362543, Mt2, Kdm3a, Adm, Aatk, Erg28, Selenbp1, Map2k1, Mix23, Shpk, P4ha1, Abhd18, Errfi1, Ppp1r3c, Ccng2, Pgk1, Gclc, Nat8b, Gys1, LOC100363662, Ccdc181, Slc30a1, Bcs1l, Cyp1a1,
Vegfa, Nqo1, Fzd7, Higd1a, Pdgfa, Entpd5, Scd, Bambi, Creg1, Rpp14, Pfkl, Ugt2b15, Mthfd2l, Nucb2, Map3k10, Whamm, Trip10, Me1, Loxl2, Aldh3a1, Wnt4, Rad52, Samd4a, Eif4ebp1, Mif,
Macrod1, Chpf2, Ldha, Gpr146, Dap, Lrsam1, Bnip3l, Smtnl2, Slc1a4, Ypel5, Aldoc, Ntn5, Comt, Kdm4c, Kxd1, Zfp386, Egln3, Ptgr1, Nfe2, Fbxo30, Osgin1, Ak4, Arl6ip5, Tcp11l2, Akr1c19,
Tnni3k, Tbl2, Zfp629, Pdk1, Fcgr2al1, Ube2o, Dstyk, Emp1, DDIT4L2, Tmem205, Eno1, P4hb, H6pd, Slc25a23, Tf, Slc40a1, Ier3, Akr1b15, Gapdh, Spr, Pc, Vwa1, Nampt, Kctd15, Gclm,
Ephx1, Chd6, Numbl, Ugdh, Arid3a, Cgrrf1, Aox1, Acsm2, Rnf126, Gli4, Siah2, Slc30a2, Arln, Tfrc, Ddx41, Slc22a4, Ndrg2, Anxa2, Lnx2, Sec24d, Slc7a11, Cryl1, Dhodh, Gpc4, P2ry2,
Jmjd6, Pex26, Gpi, Ca6, Insig2, Trpt1, Nfil3, Pip4p2, Cmip, Med26, Zeb2, Fkrp, Angptl8, Ptgr3, Gsr, S100b, C3, Slc2a1, Nabp1, Praf2, Ptges2, Kcne4, Rnf217, Pir, Ero1a,
Alas1, Sqstm1, LOC100366002, Txnrd1, Zfyve1, Rcor2, Ankrd37, Apln, Gsta4, Thnsl1, Abcb6, Saraf, Alkbh5, Mt1a, Ces1c, Aldh1l1, Gsta5, Abcc3, Ampd3, Rlf, Fkbp14, Abcc1, Zfp292, Clcf1, Foxq1,
Asf1a, Hps3, Slc48a1, Pygl, Dusp12, Ndrg1, Hddc3, Ocrl, Akr1c12, Kdm4b, Afg3l2, Ninj1, Ddit4, Zfand2a, Zfp503, Cited1, Trim27, Ugt1a7c, C19h1orf198, Ugp2, Fgfbp3, Gale, Bhlhe40, Lyst, Tgfa,
Slc35e1, Akr7a3, Acss2, Map3k1, Fbn2, Adgrl2, Mmp11, Plod1, Dock6, Armc7, Galk1, Fmo1, Prrc1, Zfp36l1, Rab40b, Ell, Mgarp, Samtor, Zbtb7b, Ggct, Bsg, Prkar1b, Slc17a1, Prkce, Dusp1,
Slc17a3, Mex3b, Gbe1, LOC100911961, Ppp1r3b, Tsku, Mthfd1l, St7l, Narf, Trib3, Hikeshi, Klf5, Ugt2b7, Serpina3n, Gsta3, Zfp654, Gls2, Dapk1, F3, Dnajb9, Ces1f, Ppp2r3a, Aldoa, Maff, Hmox1,
Trpv1, Mrnip, Lancl2, Zfp777, Pdia5, Pgm1, Eno2, Rcbtb1, Bhlhe41, Kdm2a, Cd59b, Aadac, Cebpb, Coro1a, Abcc4, Uggt1, Dnaaf1, Tpi1, Eml6, Rnf113a1, Aldh1a7, Bnip3, Cep20, Pgam1, Rhbdf1,
Rnf125, Serpine1, Gca, Fam180a, Lmnb2, Stbd1, Rint1, Ndufaf3

Down-regulated or lower (317):
Sytl3, Ddc, Ppfibp2, Depdc7, Aspa, C13h2orf76, Sp110, Anpep, Angptl3, Acp5, Cpt2, Bin2, Fga, Slc22a5, P2ry12, Serpina6, Coa4, Igf2bp3, Ripk4, Parp14, Sh3bp5l, Ifgga2l1, Adtrp, Zcchc9, Mia,
Asl, Hao1, Pla2g15, Rab13, Afp, Plcxd2, Acad11, Azgp1, Pgcka1, Poc1b, Got1l1, Mttp, Sult1c2, Lgals1, Tnnc2, Rufy1, Ehf, Ncoa7, Nek5, Tgfb3, Acox3, Cped1, Gem, Aunip, Slc39a4,
Cryab, LOC501038, Phf11, Rbm43, Hmgcs2, Creb3l3, Spire2, Frmd6, Rnase1, Spsb2, Tp53inp1, Pdzk1ip1, Arl4d, Cpt1a, Ramp2, Cdkn1a, Akr1d1, Elf5, Glrx, Popdc2, Ccl27, Gckr, Vnn1, Hdc, Abcb1b,
Rtp4, Gtse1, Tgm2, Tmem37, Cxcl9, Plek2, Abca4, Phlda3, Hsd17b13, Slc43a2, LOC690768, Dixdc1, Paqr8, LOC100365106, Slco1b2, Ctsc, Nfe2l2, Cxcl10, Tfpi, Glul, Rnd3, Abca8a, Plk2, Igfbpl1, Hmgn5b,
Rhpn2, Zmat3, Casp12, Hsdl2, Phldb2, Cyp2b2, Olah, Cxcl11, Abcg5, Bacc1, Pdgfra, Plpp3, Tfcp2l1, Rdm1, Gnpda1, Atp7a, Manba, Ccng1, Ccdc34, C8h11orf65, Wif1, Olfml3, Cidec, Cyp2c23, Ech1,
Map7, Cyp4a3, Arhgef26, Angptl4, Neu2, C1s, Psph, Nhej1, Pla2r1, Cyp3a18, Pik3c2g, Msh3, Gas2, Tsc22d3, Pigr, Cyp4b1, Clic2, Rufy3, Nptx1, Ms4a8, Znf846, Tmem63a, Ckm, Sema6a, Cldn2,
Spidr, LOC100364969, Myb, Mboat1, Mro, Myzap, Pdzk1, Myof, Ppp1r36, Sat1, Dph3, Aldob, Rapgef4, Clrn3, Slc13a4, Lrp2, Plat, Serpina1, Pidd1, Hpd, Gys2, Slc2a2, Tyms, Htra1, Acot3,
Exd2, Slc52a3, Nmrk1, Etfb, Cfap410, Slc22a28, Cyp2d2, Blvra, Mansc1, Cp, Col8a1, Casq1, Micall2, Spp2, Tlr1, Guca1b, Tm4sf20, Lcp1, Plcb1, C1h6orf118, Gpsm2, Ccdc141, Slc27a2, Gusb, Mtmr7,
Irs1, Ddias, Rab32, Vps28, Plac8, Kynu, Acot2, Shfl, Grb14, Itih4, SLCO1A2, Anks4b, Arsk, Amacr, Lama3, Osbpl3, Col3a1, G6pc1, Cpped1, Psmb8, Pola2, Cc2d2a, Kank4, Tm4sf4, Irak2,
C5l1, Gdpd1, Pfkp, Nr1h4, Abcg2, Sting1, Palld, Ccl9, Bco1, Mylk3, Ros1, Bok, Lgals2, Irf7, Abca1, Itih3, Scgb1c1, Ifi44l, Fbp1, Acot13, Snn, Opn3, Sigirr, Akr1b7, Phlda2,
Dmac2l, RGD1565184, Efhd1, Phf19, Zfp143, Ankrd44, Zfp341, Tmem17, Nav1, RGD1306474, Tpmt, RGD1559600, Rabl3, Sult1a1, F10, Aplf, Eci2, Tigd3, Myom1, Nedd9, Cdhr5, Fabp1, C1qtnf3, Sctr, Eeig2,
Cdh17, Slc22a30, Gramd1c, Slc23a4, Slc7a7, Glod5, Nme3, Ttr, Met, C4bpa, Ly6i, Plaat3, Acadvl, Isg20, Dapl1, Mypn, Slc1a5, Smlr1, Cyp4a1, Dync2li1, Notch1, LOC100365070, Lpar6, Il33, Cep70,
Ccrl2, Smpd3, LOC100910973, Ccdc124, Asns, Cd36, Filip1l, Cnst, Irf6, LOC100363863, Serpind1, Arhgap8, Gpd1, Sema3c, Apbb1, Casp3, Cdkn3

Study: GSE51207
